Organism: Homo sapiens
Source: Harmonizome dataset Tahoe Therapeutics Tahoe 100M Perturbation Atlas
Set type: drug perturbation
Association: gene-drug perturbation associations by differential expression of gene following drug perturbation
Measurement: gene expression by RNA-seq

Increased expression (100):
NDRG1, LDHA, HSP90AA1, HSP90AB1, RPS12, NFATC2, ENO1, MTSS1, MEF2A, FTH1, MYH9, B2M, HIVEP2, MSN, APLP2, RPS8, TPM3, PDE4D, ANXA1, IFI6, SLK, TGM2, CD44, FNDC3B, DOK5,
SLC2A1, HNRNPA1, KIAA1217, MCL1, DST, GBE1, SIK3, SET, MBNL1, NFAT5, EIF2AK2, MT2A, RPL37, RPS2, ABTB2, IFI44L, ATP1B1, SMAD3, IFITM1, ASPH, FTL, IFIT3, PHLDA1, EEF2, RPL3,
JAG1, ZSWIM6, RND3, HSPA8, PCDH1, DIAPH1, RPS17, RPL37A, YBX1, SRRM2, HNRNPA2B1, CSTB, MT1E, SLCO4A1, ANGPTL4, RPS3, RAI14, KLF5, RPL17-C18orf32, RPL26, EEF1A1, ESYT2, MBNL2, HSPD1, ERRFI1,
MKI67, RFX2, RPS27, BHLHE40, ARRDC3, CLU, SFTPA2, CSNK1A1, LRRFIP1, MRPS6, PLS3, ARHGAP21, IFI27, SFPQ, TBC1D5, SAMD9, PEAK1, IFIT2, MACF1, VEGFA, ABL2, DNAJA1, HNRNPU, KTN1, STAT1

Decreased expression (100):
- TIMP3 (TIMP metallopeptidase inhibitor 3)
- HSPA5 (heat shock protein family A (Hsp70) member 5)
- CD55 (CD55 molecule (Cromer blood group))
- GAPDH (glyceraldehyde-3-phosphate dehydrogenase)
- AHNAK (AHNAK nucleoprotein)
- FLNB (filamin B)
- IL1RAPL1 (interleukin 1 receptor accessory protein like 1)
- PHLDB2 (pleckstrin homology like domain family B member 2)
- PTMA (prothymosin alpha)
- DPYD (dihydropyrimidine dehydrogenase)
- TMSB10 (thymosin beta 10)
- RBM39 (RNA binding motif protein 39)
- EMP1 (epithelial membrane protein 1)
- SULF1 (sulfatase 1)
- HM13 (histocompatibility minor 13)
- HSP90B1 (heat shock protein 90 beta family member 1)
- NAMPT (nicotinamide phosphoribosyltransferase)
- ARFGEF2 (ARF guanine nucleotide exchange factor 2)
- LMNA (lamin A/C)
- ABI3BP (ABI family member 3 binding protein)
- GNAS (GNAS complex locus)
- MECOM (MDS1 and EVI1 complex locus)
- ADAMTS6 (ADAM metallopeptidase with thrombospondin type 1 motif 6)
- ADAMTS16 (ADAM metallopeptidase with thrombospondin type 1 motif 16)
- MINDY2 (MINDY lysine 48 deubiquitinase 2)
- EPB41L1 (erythrocyte membrane protein band 4.1 like 1)
- KRT17 (keratin 17)
- FUT8 (fucosyltransferase 8)
- WASF2 (WASP family member 2)
- DLG1 (discs large MAGUK scaffold protein 1)
- ARL6IP1 (ARL6 interacting reticulophagy regulator 1)
- GARS1 (glycyl-tRNA synthetase 1)
- RPS21 (ribosomal protein S21)
- ANO1 (anoctamin 1)
- HDLBP (high density lipoprotein binding protein)
- CANX (calnexin)
- CALU (calumenin)
- IARS1 (isoleucyl-tRNA synthetase 1)
- CAVIN1 (caveolae associated protein 1)
- ALCAM (activated leukocyte cell adhesion molecule)
- SCD (stearoyl-CoA desaturase)
- TRIO (trio Rho guanine nucleotide exchange factor)
- KDM3A (lysine demethylase 3A)
- GOLGA4 (golgin A4)
- H1-0 (H1.0 linker histone)
- COPB1 (coat protein complex I subunit beta 1)
- ITSN1 (intersectin 1)
- C4BPB (complement component 4 binding protein beta)
- SEC31A (SEC31 homolog A, COPII component)
- ZCCHC7 (zinc finger CCHC-type containing 7)
- DDX60L (DExD/H-box 60 like)
- DOCK5 (dedicator of cytokinesis 5)
- ITGBL1 (integrin subunit beta like 1)
- PLAT (plasminogen activator, tissue type)
- LMAN1 (lectin, mannose binding 1)
- NT5C2 (5'-nucleotidase, cytosolic II)
- SQLE (squalene epoxidase)
- ITCH (itchy E3 ubiquitin protein ligase)
- ZRANB2 (zinc finger RANBP2-type containing 2)
- ID1 (inhibitor of DNA binding 1)
- SLC25A37 (solute carrier family 25 member 37)
- TMEM263 (transmembrane protein 263)
- ETS1 (ETS proto-oncogene 1, transcription factor)
- TMSB4X (thymosin beta 4 X-linked)
- TTC3 (tetratricopeptide repeat domain 3)
- IGF2 (insulin like growth factor 2)
- RRBP1 (ribosome binding protein 1)
- EXOC6B (exocyst complex component 6B)
- ANKRD33B (ankyrin repeat domain 33B)
- SLC35F3 (solute carrier family 35 member F3)
- CD99 (CD99 molecule (Xg blood group))
- ITGA6 (integrin subunit alpha 6)
- NPEPPS (aminopeptidase puromycin sensitive)
- FSCN1 (fascin actin-bundling protein 1)
- TRPC4AP (transient receptor potential cation channel subfamily C member 4 associated protein)
- BCL2L1 (BCL2 like 1)
- WSB1 (WD repeat and SOCS box containing 1)
- CAPZA1 (capping actin protein of muscle Z-line subunit alpha 1)
- VDAC1 (voltage dependent anion channel 1)
- ZMYND8 (zinc finger MYND-type containing 8)
- OGA (O-GlcNAcase)
- PIK3C2A (phosphatidylinositol-4-phosphate 3-kinase catalytic subunit type 2 alpha)
- CAPN2 (calpain 2)
- ARHGAP29 (Rho GTPase activating protein 29)
- ZEB1 (zinc finger E-box binding homeobox 1)
- RPS24 (ribosomal protein S24)
- NUCKS1 (nuclear casein kinase and cyclin dependent kinase substrate 1)
- XPR1 (xenotropic and polytropic retrovirus receptor 1)
- MON2 (MON2 regulator of endosome-to-Golgi trafficking)
- ITGA2 (integrin subunit alpha 2)
- PALLD (palladin, cytoskeletal associated protein)
- BLCAP (BLCAP apoptosis inducing factor)
- ERAP2 (endoplasmic reticulum aminopeptidase 2)
- THBD (thrombomodulin)
- SLCO1B3 (solute carrier organic anion transporter family member 1B3)
- ASAP2 (ArfGAP with SH3 domain, ankyrin repeat and PH domain 2)
- S100A10 (S100 calcium binding protein A10)
- S100A4 (S100 calcium binding protein A4)
- STAU1 (staufen double-stranded RNA binding protein 1)
- FOXO1 (forkhead box O1)

Gene set: Erdafitinib _Hs 766T
Erdafitinib perturbation in Hs 766T cell line (Tahoe Therapeutics)
